Organism: Homo sapiens
Source: Enrichr library RNAseq Automatic GEO Signatures Human
Set type: genes differentially expressed between conditions of a GEO RNA-seq study

Up-regulated or higher (250):
DVL2, TMPO, PKMYT1, C21orf58, DUSP2, UNC119B, RP11-108O10.8, H1-10, TRIM14, TONSL, TMEM200B, ANKMY1, MEX3A, MRPL53, CENPM, ZNF768, EBNA1BP2, RPS2P28, SART3, HNRNPA0, ULK3, CDKN3, TK1, RAB5IF, MAD2L1,
CENPQ, RNF26, KIF2C, WDR62, BIRC5, PASK, LIG1, SLX1B, NDE1, PGAM1, DHODH, CINP, PHF19, SUV39H1, STARD8, H1-0, TMEM143, RAN, NT5C, BLCAP, DBF4B, TMED9, PTMAP5, WDR90, PIMREG,
ARHGEF39, MFN2, POLD1, TIPE1, RECQL4, MGRN1, NASP, RFT1, REEP4, CTD-2550O8.5, DFFB, CHTF18, MRFAP1, H2AX, MCM2, AARS1, CDCA4, IER5L, HNRNPD, MCM3, PRKACA, SUMO3, WDR5, PDXP, RAD51,
GUSB, GNB5, LSM5, RP11-315D16.2, PSRC1, STMN3, PRC1, MACROH2A2, THOC6, CKS1B, ADAM19, CDCA5, ASF1B, RAB26, CENPA, KCNQ2, RANBP1, EARS2, TXNDC5, TUBA5P, SLC25A10, STMN1, RRS1, UBE2SP2, TEDC1,
AURKB, NUDT1, MED22, SMN1, FANCG, NHSL3, CYB561A3, LMNB2, HAT1, FOXM1, RCCD1, LFNG, HSPA1B, TFR2, ALDH18A1, UQCRC1, PTMA, POLR1G, RNASEH2A, TMEM187, TYMS, FANCA, CDC45, DOLPP1, CHTF8,
NRM, TRAIP, PHC2, TUBB4B, CCNB1, TRMT112, SAE1, FEN1, INCENP, KIF20A, POLDIP3, TEDC2, CKS2, PROB1, POC1A, IQGAP3, OIP5, TSSK6, TUBA1B, SPC24, RAB11FIP4, FBF1, SNRPA, LRRC45, GINS2,
SCLY, TACC3, SLCO4A1, PHB2, MAGEA2, PRPF40B, UBE2S, ZNF395, CDC20P1, MXD3, NCS1, MCM7, PLK1, PIF1, DYNC2I2, RRM2, POLA2, IRX4, HAUS4, CHAF1A, CDC25C, SEMA4C, RPL27A, C3orf80, CPOX,
SHPK, GPC2, NQO1, NEIL2, TEAD3, SSRP1, TAF15, HMGN2, JADE2, RP11-745O10.4, SAPCD2, MND1, NRGN, CCNF, RP11-22B23.1, CENPF, UBE2C, PTTG1, TMEM201, ZNF488, CCDC85C, KIFC1, MZT1, DAZAP1, ECH1,
THOC3, CERS5, HOXC4, CDCA8, BANF1, COL18A1, SPC25, TROAP, APH1A, RPA2, AIF1L, ASPM, CDCA3, LMNB1, CDC20, UCK1, HNRNPUL2, LLGL1, PARP1, SLC37A4, PFAS, UBE2SP1, CCNB2, UBAC1, CIRBP,
RGS3, CDKN2C, DTYMK, SDC1, NCSTN, CNOT3, JRK, CHAF1B, DNMT3B, ESPL1, TIMELESS, EME1, ZWINT, TAGLN2, CAMKK2, TMA16, REPIN1, NCAPD2, KIF22, CBX6, LRRC20, CENPO, SEMA6B, PTP4A3, NPM3

Down-regulated or lower (250):
ARRDC4, MXD1, PARD6B, IL31RA, CD44, KRT7, LURAP1L, DUSP1, OLFML3, ZNF365, SYNJ2BP, DAPP1, GABARAPL1, LIPH, H2BC6, SERPINE1, CDKN2B, ENTR1P1, STX11, ZSWIM6, NCF2, OPHN1, KIF26B, SUN3, GLCCI1,
NR4A2, ADGRF4, PLK2, THBS1, TIMP2, BTG2, CD24, NRG1, PMEPA1, GPRC5A, RPS27L, IFI44, GLIS3, SLCO2A1, MGLL, SLC2A1, CDK6, PLA2G7, BDNF, IGFL2, ANO2, ATP6V1G1, LANCL3, INPP4B, VGLL3,
PNRC1, PRDM1, AMOTL2, LNX1, COQ10B, LEPROT, GALNT5, BACH2, GRHL3, ANXA8, AHNAK2, MYPN, H2AC6, H2BC4, HIVEP2, JAZF1, SYNC, FXYD3, FAT4, NIPAL3, KRTAP3-1, ATF3, SLC20A2, ALDH1A3, ERICH5,
TRIO, FHL2, CCN1, COL17A1, RGPD6, TBC1D2, BNIP3L, JUN, COX7C, COBL, CMTM3, MUC16, RGS10, GAB2, HRNR, MAMDC2, SHC2, MAL2, LAMA3, DPF3, YPEL5, ADGRF1, AKR1C3, PLCXD2, C1orf116,
PLXNA2, STK17A, CASTOR3P, PRSS23, NEDD4L, BTG1, CLIC5, ATP6V0A4, RSPH3, ST6GALNAC5, H1-2, EID3, TRIML2, MAP2, RGS20, FAM222B, INSIG2, BCL6, MCC, FST, STX3, CLCF1, LBH, ATXN1, ACTBL2,
SNAI2, IL12A, LAMC2, ANXA8L1, ESR1, LATS2, H2BC12, TP53INP2, KRT9, RGS4, NEK10, DUSP5, CT45A3, RASGRP3, ALOX5, GRAMD2B, MAML3, TNFRSF10C, CTD-2545G14.7, H2BC21, HBEGF, HYCC2, SH3RF2, CLIP4, BHLHE40,
TSC22D2, IRS2, GRIN2B, ZFHX3, RAB9A, HBP1, TGM2, LAMB3, H2BC5, SERPINB7, NABP1, ITPRIPL2, KLF6, ACHE, F3, ODAPH, TNFRSF10D, ETS1, CPA4, GTF2B, AKT3, MATN2, KRT80, TNFRSF9, KRTAP2-3,
ATG9B, NR1D1, EFR3B, TULP3, DUSP14, SMAD7, WWC1, BCAR3, ITGA2, IFT20, CD59, CCND1, SULF2, SLC2A3, CHST11, PANK3, SERPINB2, ANXA3, KDM5B, SEMA7A, PLEKHM1, SOX9, RAET1L, MIR1915HG, OPTN,
DAB2, SLCO1B3, MYO1E, TENM3, CITED2, H3C6, EXT1, ADM, GLRX, NOCT, CHMP1B, CPEB2, EMP1, SLAMF7, CH507-9B2.4, ATOSA, MMP24, HMOX1, KPNA7, SAMD4A, ANGPTL4, MPP4, CT45A1, KCND3, KLF12,
SERINC1, ENTPD7, ELK3, FGF2, PLAU, SEMA3E, CCDC9B, EHF, ARFGEF3, TTC9, ARPC3, GPR87, RGS2, EDN1, LBHD1, CCN2, TCEAL4, CREB5, BTBD19, SLC6A20, ACTR10, FER1L6, SNAP23, GJB4, CEACAM1

Gene set: Nucleosome Specimens Cnot3-Regulated Self-Renewal GSE66216 1
Study: GSE66216
